Organism: Homo sapiens
Source: Enrichr library LINCS L1000 Chem Pert
Set type: genes differentially expressed after treatment with a drug or compound
Resource: https://clue.io/

Up-regulated or higher (72):
- PHC1 (polyhomeotic homolog 1)
- KIF22 (kinesin family member 22)
- SULT1E1 (sulfotransferase family 1E member 1)
- LAG3 (lymphocyte activating 3)
- IFI44L (interferon induced protein 44 like)
- LHCGR (luteinizing hormone/choriogonadotropin receptor)
- ULK2 (unc-51 like autophagy activating kinase 2)
- MAPKBP1 (mitogen-activated protein kinase binding protein 1)
- SPICE1 (spindle and centriole associated protein 1)
- TBC1D1 (TBC1 domain family member 1)
- NUDT18 (nudix hydrolase 18)
- LAMC3 (laminin subunit gamma 3)
- PSORS1C2 (psoriasis susceptibility 1 candidate 2)
- LTBR (lymphotoxin beta receptor)
- NOS2 (nitric oxide synthase 2)
- GRK6 (G protein-coupled receptor kinase 6)
- RGS9 (regulator of G protein signaling 9)
- ARIH1 (ariadne RBR E3 ubiquitin protein ligase 1)
- PTMA (prothymosin alpha)
- ERG (ETS transcription factor ERG)
- KCND3 (potassium voltage-gated channel subfamily D member 3)
- LILRB3 (leukocyte immunoglobulin like receptor B3)
- SLC14A2 (solute carrier family 14 member 2)
- COCH (cochlin)
- KLK13 (kallikrein related peptidase 13)
- GNG5 (G protein subunit gamma 5)
- PRPH (peripherin)
- LOC100508797
- NEU2 (neuraminidase 2)
- ITIH4 (inter-alpha-trypsin inhibitor heavy chain 4)
- PAX8 (paired box 8)
- HTR5A (5-hydroxytryptamine receptor 5A)
- DMWD (DM1 locus, WD repeat containing)
- NOL7 (nucleolar protein 7)
- PTN (pleiotrophin)
- TAF1D (TATA-box binding protein associated factor, RNA polymerase I subunit D)
- ORAI2 (ORAI calcium release-activated calcium modulator 2)
- AAGAB (alpha and gamma adaptin binding protein)
- DYNC1LI2 (dynein cytoplasmic 1 light intermediate chain 2)
- EID1 (EP300 interacting inhibitor of differentiation 1)
- PATJ (PATJ crumbs cell polarity complex component)
- OGT (O-linked N-acetylglucosamine (GlcNAc) transferase)
- ATOSB (atos homolog B)
- ID4 (inhibitor of DNA binding 4)
- MICOS10P1 (MICOS10 pseudogene 1)
- PLCE1 (phospholipase C epsilon 1)
- JCHAIN (joining chain of multimeric IgA and IgM)
- WSB1 (WD repeat and SOCS box containing 1)
- PRAMEF11 (PRAME family member 11)
- NR3C1 (nuclear receptor subfamily 3 group C member 1)
- ARHGAP19 (Rho GTPase activating protein 19)
- WFDC8 (WAP four-disulfide core domain 8)
- OSBPL7 (oxysterol binding protein like 7)
- TM4SF1 (transmembrane 4 L six family member 1)
- HSPG2 (heparan sulfate proteoglycan 2)
- ZBTB24 (zinc finger and BTB domain containing 24)
- ATP6V0A1 (ATPase H+ transporting V0 subunit a1)
- ITGB4 (integrin subunit beta 4)
- NOX4 (NADPH oxidase 4)
- F3 (coagulation factor III, tissue factor)
- KCNA3 (potassium voltage-gated channel subfamily A member 3)
- BRAP (BRCA1 associated protein)
- PLXNB2 (plexin B2)
- NR3C2 (nuclear receptor subfamily 3 group C member 2)
- CYP51A1 (cytochrome P450 family 51 subfamily A member 1)
- CYP2W1 (cytochrome P450 family 2 subfamily W member 1)
- INO80B (INO80 complex subunit B)
- HSPA1L (heat shock protein family A (Hsp70) member 1 like)
- IL17RC (interleukin 17 receptor C)
- HUS1 (HUS1 checkpoint clamp component)
- EPOR (erythropoietin receptor)
- MAB21L1 (mab-21 like 1)

Down-regulated or lower (160):
NNT, APOO, SMNDC1, ATXN7L1, BRF2, FGFR2, AMZ2, GALNT2, BHLHE40, DSG2, DEPDC5, NOP16, CHMP6, LYRM1, GYS1, TMCO1, HCN2, HTR3B, KIF14, CASP3, METRN, CCHCR1, CDH15, NUP93, PSMC6,
DOC2B, AKT3, GNPDA1, ELF5, ISOC1, CCL5, ADAM10, CRYZL1, PHGDH, STAT5B, B3GALT1, CAMK1G, TIMP2, GJB1, DNAI2, COPS7A, HEBP1, ARPC2, SH3BP5, RAC2, DHX9, CACNB1, ESS2, CTSD, ANGPTL2,
ZNF451, LHX1, PSME2, BABAM2, CNIH1, ARID5B, CCL18, ABCA6, ABCF1, CEP135, CD33, APEH, DAXX, BBS4, DNASE1L1, ESRRA, CXCR4, BTG3, AGRP, ALPK3, ARID4B, CENPC, PRB1, CREB3L1, GAS2,
HADHA, HLTF, CHIC2, HIKESHI, CALM1, CA12, IQGAP1, CD86, NGRN, MAPKAPK5-AS1, CENPM, SLC25A14, PPIL2, CALCA, CHI3L1, GFPT1, DHRS2, CRISP3, CEP83, EXTL3, BATF, HKDC1, CNOT4, APBB2, HROB,
AHNAK, CCT8, EED, ABCA5, EIF4E2, CD84, DNAJA3, KAT6A, IARS2, ATG9A, AQP1, COL8A1, MYL9, EGFL6, CCN2, HFE, ARIH2, EIF4EBP2, FBXL6, SMARCA4, HEMK1, HBS1L, EHMT1, CRYGC, PRR15L,
C2CD2, IGL, ATPAF2, DEGS1, PVRIG, ACTB, CD4, EXOC3, AURKA, ASIC2, BTC, ATRX, CYP27B1, CDC42BPA, RAB3GAP1, HOXD10, FDFT1, ARHGAP25, CD63, ADCY10, KLF9, AMACR, HDAC6, AMDHD2, BSPRY,
RHOV, EML3, APOC1, KLHL21, NPC1, AFM, TOMM70, BICD2, PSMD2, ANXA11

Set: CPC014 PC3 24H-BRD-K88551539-10.0
